# MET KNOCKOUT MOUSE GSE8747 SAMPLE 2007

Organism: Mus musculus
Source: KEA3, kinase perturbations GEO library
Content: genes that change after a single kinase is perturbed (GEO study)

Genes (329):
Krtap4-2, 1700001K19Rik, Fam110b, 1700037C18Rik, Pbdc1, Fam47c, Lca5l, Spin2d, Zgrf1, 4930448F12Rik, 4930480E11Rik, Meiob, Samt4, Magea13, Stpg1, 4931400O07Rik, 4932414N04Rik, 4933430I17Rik, Dzank1, Nyap1, Pimreg, Bsph2, Atg101, Skint9, Dlc1,
Abca3, Abca8a, Aco2, Akr1c18, Ambn, Ankrd10, Asns, Atp11c, Atp2c1, Atp5mk, Atp8b4, AU042651, Lpcat2b, B3galt2, Bag3, BC012278, BC017647, BC021614, BC048502, BC050092, BC050789, Bcat2, Bche, Btaf1, Btn2a2,
Zfp607b, C130023O10Rik, Aadacl2fm1, Slc22a30, Capza2, Ccl28, Ccna1, Cd164, Cdh9, Cenpn, Cetn1, Cfap44, Cfh, Chchd1, Chia1, Chka, Chst7, Cib3, Cldn1, Clpx, Clxn, Nat8f5, Corin, Cpeb2, Cps1,
Crisp2, Crispld1, Crybb1, Cst6, Ctss, Cxcl1, Cxcl9, Cyb5a, Cyp2c38, Cyp2c70, Cyp2d13, Cyp3a13, Cyp3a44, Dct, Defb3, Defb8, Defb39, Defa5, Depdc1a, Depdc1b, Dhx15, Diaph3, Dkk2, Dnajb7, Dpysl3,
Dsc3, Dusp1, DYNLT1, Edil3, Fam124a, Eid1, Epor, Epyc, Etaa1, F13b, Cd200r1l, Folh1, Foxd3, Gabrq, Gadd45g, Galr1, Gbp4, Gdf6, Gimap7, Glo1, Gpr87, Gstm3, H19, H2-T13, Hacd1,
Hamp2, HSP110, Hspd1, Htr1b, Id2, Id3, Ifi204, Igfbp1, Igkv13-87, Il22, Inmt, Itgb1, Jarid2, Jazf1, Kcnv1, Kif18a, Klf10, Klk1b16, Klra8, Klra9, Klrb1b, Lin28b, MGL1, Lmbrd2, Lpl,
Lrriq3, Lrtm1, Mael, Mageb18, Mall, Mc2r, Med12l, Mesp1, Mia2, Mmp1b, Mmp20, Mnx1, Mrc1, Mrps16, Muc19, Mug1, Mug2, Naip1, Nedd4, Nefl, Nepn, Nhlh2, Nlrp2, Nlrp4b, Nphp4,
Nuak2, Nup188, Oat, Ocrl, Odad1, Or8h9, Or9m1b, Or4c123, Or4c125, Or4a68, Or4a69, Or4a74, Or4c12, Or4b12, Or4g16, Or4k42, Or2n1c, Or2n1d, Or2v2, Or6b2, Or5an6, Or5b124, Or9i16, Or10g3, Or5k14,
Or5k3, Or5ac21, Or6d15, OLFR301, Or9e1, Or1j18, Or7d9, Or6k8, Or5e1, Or2at4, Or51f1e, Or51b6b, Or2ag13, Or4k2, Or11h7, Or7d10, Or6c66, Or6c216, Or6c74, Or7e174, Or8b4, Or8b1c, Or8b55, Or8g28, Oog3,
OTTMUSG00000010671, Pah, Paip2, Pard6b, Pcdhb21, Pcdhb9, Pcsk7, Pebp1, Pgk2, Phip, Pi15, Pla2g2c, Pmch, Pou3f1, Pramex1, Prl3a1, Prl3d1, Prl7a2, Prl8a1, Ceacam5, Rag2, Raph1, Rarg, Rasgrp2, Rbp1,
Rchy1, Rgn, Rgs6, Rnf213, Rock2, Rp1, RP23-395H4.4, Rpl22l1, Rpl32, Rpl35, Rpl9, Rps14, Rps6ka6, Rpusd1, Rxfp2, Scg2, Sec61g, Serpina4-ps1, Serpinb7, Sez6l, Sim1, Slc16a4, Slc19a2, Slc1a7, Slc22a3,
Slc6a5, Slc7a15, Slc9c1, Slco6b1, Slfn8, Snx3, Sox14, Spaca1, Sult1d1, Sult3a1, Sycp3, Tars1, Tbx18, Tcp11l1, Tecrl, Terb1, Tex15, Tex24, Tff2, Thbs4, Tmprss11f, Tmsb4x, Tnfaip6, Tnfrsf11b, Tnfrsf18,
Tnpo1, Tubb2a, Tyr, Ugt2b1, Ugt2b35, Vmn1r37, Vmn1r33, Vmn1r32, Vmn1r93, Vmn1r174, Vmn1r232, Vmn1r210, Vmn1r203, Vmn1r217, Vmn1r188, Veph1, Vmn2r10, Vmn2r42, Wdhd1, Wfdc12, Ypel2, Zdhhc7, Zfp248, Zfp36l1, Zfp563,
Zfp664, Zfp748, Zfp809, Zfp97
